# CPC006 VCAP 24H-le 135-20.0

Organism: Homo sapiens
Source: Enrichr library LINCS L1000 Chem Pert
Set type: genes differentially expressed after treatment with a drug or compound
Resource: https://clue.io/

Up-regulated or higher (31):
ACRV1, ACSBG1, ADAMTS8, ADH5, AGRN, AP3S2, APLNR, APOE, AURKA, BABAM2, CASKIN2, CDKN2A, CEP85, CRB1, CRY2, DENR, DMPK, DPYSL4, EPS8, FGFR3, FLJ42627, FLNA, ITGB3, LILRA6, MVB12B,
PLS1, PMP22, RBCK1, TALDO1, TANC2, XK

Down-regulated or lower (22):
- ASB1 (ankyrin repeat and SOCS box containing 1)
- BAD (BCL2 associated agonist of cell death)
- CNIH1 (cornichon family member 1)
- CTTN (cortactin)
- DAXX (death domain associated protein)
- DKC1 (dyskerin pseudouridine synthase 1)
- GPR25 (G protein-coupled receptor 25)
- HROB (homologous recombination factor with OB-fold)
- ITGB5 (integrin subunit beta 5)
- LPGAT1 (lysophosphatidylglycerol acyltransferase 1)
- NPC1 (NPC intracellular cholesterol transporter 1)
- ODR4 (odr-4 GPCR localization factor homolog)
- OTOF (otoferlin)
- OXCT1 (3-oxoacid CoA-transferase 1)
- P4HA2 (prolyl 4-hydroxylase subunit alpha 2)
- PAICS (phosphoribosylaminoimidazole carboxylase and phosphoribosylaminoimidazolesuccinocarboxamide synthase)
- PRKACA (protein kinase cAMP-activated catalytic subunit alpha)
- RBMS1 (RNA binding motif single stranded interacting protein 1)
- RPN1 (ribophorin I)
- SMNDC1 (survival motor neuron domain containing 1)
- TFDP1 (transcription factor Dp-1)
- TLE1 (TLE family member 1, transcriptional corepressor)
